Sisomicin-34 mg/kg in Saline-Rat-Kidney-3d
Rattus norvegicus, Enrichr library DrugMatrix

Set type: genes differentially expressed in rat or human cells and tissues after a compound
Resource: https://ntp.niehs.nih.gov/drugmatrix/

Up-regulated or higher (297):
Aadat, Acadl, Acsl3, Acy1, Adora3, Ahcy, Alas1, Alb, Ankrd13c, Apoc1, Apoo, Araf, Arl6ip5, As3mt, Aspa, Atp1b1, Atp5mc1, Atp5mf, Avpr2, Babam2, Bacc1, Bcr, Bex3, Bles03, Bola3,
Bpnt1, Brk1, Brox, Bzw1, C1galt1c1, C1h11orf58, C1qa, C1qb, C1qc, C5h1orf210, Calml4, Canx, Cbs, Cdhr5, Cdk1, Cggbp1, Chchd3, Chd1l, Chkb, Chpt1, Churc1, Cldn3, Cldnd1, Clk4, Clta,
Cmbl, Cnn3, Commd6, Cops2, Cox14, Cox7b, Crat, Ctsd, Dao, Ddc, Defb1, Dlat, Dnajc15, Dnpep, Dph3, Dstn, Dus1l, Dusp11, Eef1b2, Ehd1, Eif2s2, Eif3h, Eif4a1, Eif4e, Eif5,
Emc10, Emc3, Ephx2, Espn, Etfb, Fabp1, Fads1, Fahd2a, Fastkd2, Fbxw5, Fgf9, Fkbp5, Fmc1, G3bp2, Gabarap, Gadd45gip1, Gc, Gchfr, Gclm, Gdf15, Ggh, Glod5, Glrx3, Glul, Gmfg,
Gnpnat1, Gpm6a, Gpx3, Gstp1, H1f0, Hbp1, Hdac6, Hdip1, Hmgb1, Hmgn3, Hp, Hsd17b10, Hspa4, Hspa5, Hspbap1, Htra1, Hypk, Ifit3, Inmt, Ip6k1, Irak1, Irf7, Itgb1, Itpa, Ivd,
Khk, Krcc1, Krt7, Lactb2, Lgals3bp, LOC103690178, LOC120101643, LOC302085, Lsm5, Ltap1, Luc7l2, Lypla1, Lyz2, Man2c1, Mdh2, Memo1, Mgat2, Mgat4b, Mgp, Mgst1, Mif, Mpdu1, Mrpl16, Mrpl27, Mrpl41,
Mrps23, Mrps33, Msrb1, Mtarc2, Mtmr6, Mtx2, Ncbp1, Ndfip1, Ndrg1, Ndufa3, Ndufb11, Ndufb8, Ndufs2, Ndufs6, Nfe2l2, Nifk, Nlgn2, Nme2, Nomo1, Nop10, Nptxr, Nr1h3, Ntmt1, Oas1k, Oasl,
Osgin1, Pacc1, Park7, Pcca, Pdcd2, Pdcd6ip, Pecr, Pfdn1, Pfdn5, Pgcka1, Pgk1, Pitpnb, Plcg1, Plekhb2, Pmpca, Polr2f, Pop5, Popdc2, Ppp1cb, Ppp1r1a, Prelid1, Psat1, Psma5, Psma6, Psmb4,
Psmd11, Psph, Ptcd3, Rab17, Rab5a, Ran, Rbbp7, Rbm8a, Rdh16, Rela, Rfk, Rida, Rnaset2, Rnf7, Rpf2, Rpl13a, Rpl32, Rpl35a, Rpl6, Rps10, Rps17, Rps19, Rps20, Rps3a, Rps5,
Rps6, Rps7-ps20, Rps8, Rpsa, Rsad2, Rsl1d1, Rtcb, S100a16, Samd9, Samm50, Sar1b, Sarnp, Sdhd, Selenof, Selenoh, Selenop, Selenow, Sephs2, Serpina3c, Slc19a1, Slc22a1, Slc38a2, Slc7a12, Slco1a1, Slco1a8,
Snx5, Sorbs1, Spp1, Spp2, Stard10, Stmn1, Stmp1, Strap, Sult1a1, Swi5, Tacr1, Taf11, Tarbp2, Tbc1d10a, Tfam, Tff3, Tgoln2, Timm10, Timm10b, Timm13, Timm8a1, Tm9sf2, Tmed2, Tmed7, Tmem14c,
Tmem252, Tmem256, Tns1, Trak1, Trappc2l, Txnip, Tyrobp, Uba2, Ube2b, Ubl3, Ugp2, Umod, Uqcc2, Uqcrh, Use1, Usp18, Vdac3, Vps72, Xpo1, Yrdc, Ywhae, Zc3h15-ps3

Down-regulated or lower (303):
Abhd14b, Abhd8, Acaa1b, Acaa2, Acd, Acsm2, Acta2, Adra1b, Adss2, Agxt2, Aifm1, Ak3, Akr1a1, Akr1b1, Alad, Alas2, Amacr, Amfr, Anp32a, Anp32e, Anxa5, Ap2m1, Apcs, Apoe, Arf4,
Asic3, Atf3, Atp5f1c, Atp5f1d, Atp5mc2, Atp5pb, Atp5po, Atp6ap2, Atp6v1a, Atp6v1c2, Bdh2, Bkgd, Bri3, Bsg, C1qbp, Calm3, Camk2n1, Casr, Cavin3, Cbx6, Ccdc47, Ccng1, Cd63, Cd74, Cdc42,
Cdkn1c, Cdv3l1, Cept1, Cert1, Ces1c, Chmp5, Cib1, Clcnka, Cltrn, Cmpk1, Coa5, Col4a1, Col4a5, Comt, Copb2, Copz1, Cox7a2l, Cpq, Crym, Cryz, Csde1, Cstb, Ctsh, Cxxc5, Cyb5a,
Cycs, Cyp2e1, Cyp51, Dcn, Dcxr, Ddx24, Ddx27, Degs1, Dhrs1, Dnaja2, Dpp4, Dpp7, Dusp7, Dynll1, Ece1, Efr3a, Eif2b4, Eif4g2, Emc6, Epcam, Ephx1, Erp29, Esam, Esd, Ethe1,
Ezr, Fahd1, Farsb, Fbln5, Fbp1, Fbxw11, Fh, Fmo1, Fmo3, Fn3k, Folr1, Fos, Fth1, G0s2, Gal, Gamt, Gars1, Gatm, Gclc, Gdi2, Ghdc, Glyatl2, Gnb1, Grhpr, Grpel1,
Gspt1, Gsta2, Gstt3, Guk1, Haao, Hao2, Hbs1l, Hibadh, Higd2a, Hmga2, Hmgn1, Hprt1, Hsd11b2, Hspa8, Iah1, Ibsp, Id3, Idh3g, Igfbp3, Igfbp5, Inhbe, Inpp5j, Irf9, Isyna1, Itm2c,
Jagn1, Katnbl1, Kifc1, Klk1b3, Pnp, Kmo, Kmt5a, Lamp1, Lamp2, Lamtor1, Ldha, Ldhb, Lhpp, LOC100125365, LOC685548, LOC690109, Lrp2, Lrpap1, Ltbp4, Maf, Maf1, Manba, Marchf6, Mbd3, Mcee,
Mecom, Mfn1, Mgat3, Mgll, Micos10, Mob4, Mpc1, Mrfap1, Mrps12, Mrps31, Mrps35, Mrps5, Msmo1, Nap1l4, Napa, Ndel1, Ndufb10, Ndufs7, Nedd4, Nedd8, Nid2, Nipsnap1, Nit1, Nme1, Nudt16l1,
Nudt4, Nupr1, Os9, Oxa1l, Pabir1, Pah, Palm2akap2, Papss1, Pccb, Pck1, Pebp1, Perp, Pgam1, Pgap6, Pklr, Plaa, Plau, Plod2, Plpp3, Pnrc1, Pc, Ppp2ca, Prdx1, Prodh2, Prph,
Prss8, Psma1, Psma2, Psma4, Psmb3, Psmd6, Psmg1, Pttg1ip, Pyroxd2, Rarres2, Rbis, Rere, RGD1564906, Rheb, Rhoa, Rhot1, Rnasek, Rnf10, Rnf5, Rock2, Rpl10, Rpl10a, Rpl39, Rps11, Rraga,
RT1-Da, Rtl8a, S100a1, S100a4, Sdcbp, Sdhb, Sec11a, Septin4, Serp1, Sert1, Sft2d2, Shmt2, Slc17a5, Slc22a12, Slc25a3, Slc25a30, Slc3a1, Smad5, Smpd1, Snw1, Sostdc1, Sparc, Sptbn1, Sub1, Dst,
Sumo3, Sypl1, Taldo1, Tardbp, Tbca, Tfg, Tjp1, Tmcc2, Tmem205, Tmpo, Tnfsf13, Tprg1l, Trim28, Trir, Tsc22d1, Tspan3, Tspan31, Tst, Txn1, Upb1, Uso1, Wbp2, Wdr83os, Wfdc2, Xylb,
Zfp36l1, Zfp746, Zfyve21
